# GSE210655 3 V 4 CISPLATIN MOUSE

Organism: Mus musculus
Source: Enrichr library RummaGEO DrugPerturbations 2025
Set type: genes differentially expressed after treatment with a drug or compound
Resource: https://rummageo.com/

Up-regulated or higher (1175):
2900026A02Rik, A1cf, Aadac, Aamp, Aars1, Abca1, Abcb11, Abcb6, Abcc2, Abcc3, Abcc6, Abcg5, Acaa2, Acad11, Acadsb, Acadvl, Acbd5, Acox1, Acox2, Acp2, Acsl4, Acsl5, Acsm1, ADH1C, Adh4,
Adh5, Adi1, Adipor1, Adipor2, Adk, Adra1b, Aen, Afmid, Agmat, Agmo, Agpat3, Agxt, Agxt2, Ahctf1, Ahcy, Ahr, Aifm2, Ak3, Akap1, Akap11, Akap13, Akr1d1, Aldh16a1, Aldh1l1, Aldh2,
Aldh6a1, Aldh7a1, Alg11, Als2, Ambp, Amfr, Amn1, Ang, Angptl3, Ank, Ap3m1, Aph1a, Apoa2, Apob, Apoc2, Apoc3, Apoc4, Apoe, Apof, Apoh, Apom, Aqp8, Araf, Arap1, Arcn1,
Arf4, Arfgap2, Por, Arhgef26, Arid5b, Arih2, Arl5a, Arl5b, As3mt, Asgr2, Asic5, Asl, Aspg, Aspscr1, Ass1, Atad1, Atf5, Atf6, Atg101, Atg13, Atg16l1, Atg2a, Atg7, Atg9a, Atl2,
Atl3, Atoh8, Atox1, Atp11c, Atp13a3, Atp2a2, Atp5f1d, Atp7b, Atp8b1, Atraid, Atrn, Atxn10, Atxn7l3b, Aup1, Avpi1, Azgp1, B2m, B4galnt1, Baat, Baiap2l1, Bbox1, Bckdha, Bckdhb, Bcl3, Bcl9l,
Bet1l, Bhmt2, Blvrb, Bmp1, Bnip3, Bsg, Btf3, C1rl, C2cd2, C6, C8a, C8b, C8g, Ca8, Cacfd1, Cald1, Calr, Camk2b, Cant1, Canx, Cpb2, Cbr4, Cbs, Ccdc47, Ccnf,
Cct2, Cct5, Cct8, Cd164, Cd302, Cdc40, Cdc42ep4, Cdc50a, Cdh2, Cdip1, Cdk5rap3, Cdkn1a, Cdo1, Cds2, Cdv3, Cebpb, Cebpe, Cecr2, Celf1, Cep85l, Cept1, Cers2, Cfb, Cfi, Chp1,
Chst13, Ciart, Cimip3, Clcn2, Cldn1, Cldn12, Cldn3, Clec4f, Clmn, Cln8, Clptm1, Clptm1l, Clu, Cmas, Cmtm8, Cnbp, Cnih1, Cnppd1, Col18a1, Colgalt1, Cope, Cops6, Coq8a, Cox4i1, Cox7c,
Coxfa4, Cp, Cped1, Cpn2, Cpne3, Crcp, Creb3, Creb3l3, Crebl2, Creg1, Crip2, Cry2, Csde1, Csk, Scp2, Cth, Ctif, Ctsd, Ctsf, Ctsh, Ctsl, Ctso, Ctsz, Cul4a, Cyb5r3,
Cpn1, Cyp17a1, CYP21A2, Cyp27a1, CYP2F1, Cyp4v3, Cyth1, Dad1, Daglb, Dars1, Dcaf11, Dcaf6, Dctpp1, Dcxr, Ddb1, Ddi2, Ddrgk1, Ddt, Ddx6, Dennd4a, Dennd5b, Deptor, Dera, Derl1, Derl2,
Desi1, Dgcr2, Dhdh, Dhrs1, Dhtkd1, Diaph1, Dido1, Dipk2a, Dmd, Dmgdh, Dnaja3, Dnajb11, Dnajb12, Dnajb4, Dnajb9, Dnajc22, Dnajc25, Dnajc3, Dnase2b, Dock4, Gpt, Dpagt1, Dpm1, Dpp4, Dpp9, Dpy19l1,
Dpyd, Dpys, Dqx1, Dsc2, Dsg2, Dstn, Dus1l, Ebp, Ebpl, Ece1, Ech1, Echdc3, Echs1, Edem1, Eef1a1, Eef1b2, Eef2, Egfr, Egln2, Ei24, Eif2d, Eif2s2, EIF2S3, Eif3b, Eif3e,
Eif3f, Eif4a1, Eif4b, Eif4ebp2, Eif4ebp3, Eif4g1, Eif4h, Eif5a, Eif6, Elk4, Ell, Ell2, Elmod2, Elovl2, Emc10, Emc4, Emc6, Emc7, Endog, Epb41l4b, Epha1, Ephx1, Eprs1, Erap1, Erc1,
Ergic2, Erlec1, Ern1, Errfi1, Esr1, Etf1, Etfbkmt, Etnk2, Eva1a, Evi5, Ext1, F10, F11r, F12, F13b, F7, F9, Faah, Fabp2, Fads2, Fads6, Faf2, Fah, Fam114a1, Fam135a,
Fam20a, Fam234a, Fam234b, Fau, Fbp1, Fbxl17, Fbxo31, Fech, Fetub, Fgd6, Fgf1, Fgf21, fh, Fhip2a, Fkbp5, Fkbp8, Flad1, Fmo1, Fmo5, Fn1, Fndc3b, Foxa2, Foxa3, Foxo1, Fpgs,
Ftcd, FTL, Ftsj3, Furin, Fxyd1, Gaa, Gabbr2, Gadd45b, Gadd45g, Galk1, Galm, Gamt, Ganab, Garem1, Gc, Gbe1, Gbf1, Gcdh, Gcgr, Gch1, Gchfr, Gde1, Gdi2, Get4, Gfra1,
Gfus, Ggcx, Ggnbp2, Gjb1, Gjb2, Gjc3, Glce, Gldc, Glo1, Glrx5, Gls2, Glt1d1, Gltpd2, Glud1, Glul, Gmps, Gne, Gnmt, Gnpnat1, Gns, Golgb1, Golim4, Golt1a, Gorasp2, Got1,
Got2, Gpat4, Gpld1, Gpr146, Gpr155, Gprin3, Gpt2, Gramd1c, Gramd2b, Grb14, Grhpr, Grik5, Grn, Grpel1, Gstk1, Gsto1, Gstt1, Gstz1, Gtf2a2, Gucd1, Gys2, Gzf1, H13, H3-3B, H6pd,
Haao, Hacd3, Hbp1, Hbs1l, Hc, Hccs, Hdlbp, Hebp1, Hectd1, Helz2, Herpud1, Hfe, Hgd, Hgfac, Hgsnat, Hjurp, Hjv, Hmbs, Hmgcl, Hmox2, Hnf4a, Hoga1, Hopx, Hp1bp3, Hpd,
Hpgd, Hpn, Hs6st1, Hsd17b10, Hsd17b13, Hsd17b2, Hsd17b4, Hsd17b6, Hsd3b7, Hsp90b1, Hspa5, Hspa9, Hspb8, Htatip2, Hyal1, Hyal2, Dap, Iars1, Ibtk, Icmt, Ido2, Ifnar2, Igbp1, Igf1, Igfbp2,
Igfbp4, Ikbkg, Il17rc, Il1r1, Il1rap, Il4ra, Il6ra, Ildr2, Ilf2, Ilrun, Inca1, Inf2, Inhbc, Inpp4a, Insig2, Insr, Ipo7, Iqgap2, Isoc1, Itih1, Itih2, Itm2b, Iyd, Izumo4, Jagn1,
Jak1, Josd1, Kalrn, Kcnab2, Kcnn2, Kdelr1, Kdelr2, Khnyn, Kif13b, Kif1b, Klf13, Klf15, Klf3, Klkb1, Kmo, Kng1, Kpna2, Kpna3, Krt18, Krt8, Kyat3, Kynu, Lamp1, Lamp2, Larp1,
Larp4, Lcat, Lclat1, Ldha, Ldlrap1, Leap2, Lect2, Lgals8, Lgals9, Lhpp, Litaf, Lman1, Lman2, Lonp1, Lonp2, Lpgat1, Lpin1, Lrit1, Lrit2, Lrp1, Lrp5, Lrrc3, Lrrc59, Lrrfip1, Lsr,
Ltbr, Lurap1l, Lysmd3, Maco1, Mafb, Man1a, Man2a1, Map1lc3b, Map2k2, Map2k3, Gck, Gckr, Mapk14, Mapk1ip1l, Marchf5, Marchf6, Marf1, Masp1, Masp2, Mast3, Mat1a, Mbd1, Mbl2, Mcc, Mcfd2,
Med1, Mfsd2a, Mgmt, Mgst1, Mia2, Mia3, Mief1, Mims2, Minpp1, Mkrn2os, Mlycd, Mmp15, Mmp19, Mmut, Mocos, Mocs1, Mgat1, Mon2, Morf4l1, Mpdu1, Mpnd, Mpst, Mpzl2, Mpzl3, Mrpl15,
Mrpl17, Mrps12, Mrtfb, Msrb1, Mtarc2, Mtdh, Mtmr10, Mtss1, Mttp, Mtus1, Mydgf, Myo1b, Myom3, Naa25, Naa60, Naa80, Nadk2, Naglu, Nags, Naprt, Nars1, Nars2, Nat10, Nbas, Nbr1,
Ncln, Ncoa4, Ndfip1, Ndrg2, Ndst1, Ndufa7, Ndufb9, Necab1, Necap1, Nectin1, Nek6, Nfe2l2, Nfic, Nfix, Nhlrc2, Ninj1, Nipal1, Nipsnap1, Nlrp12, Nnmt, Nr1d2, Nr1h3, Nr1h4, Nr1i2, Nr5a2,
Nrbf2, Nrbp2, Nrn1, Nsun2, Nubp1, Nucb1, Nucks1, Nudcd2, Oaf, Oat, Oaz1, Onecut2, Opa1, Optn, Ormdl3, Os9, Osbpl1a, Otc, Otulin, P2ry2, P4hb, Pa2g4, Pacsin3, Pafah2, Parp16,
Parp9, pc, Pccb, Pcdh1, Pck1, Pcmtd1, Pcsk6, Pctp, Pcyox1, Pcyt2, Pdcd6, Pde3b, Pde6c, Pdia5, Pdlim1, Pdxdc1, Pdzd8, Pemt, Per1, Perp, Pex11g, Pex14, Pex16, Pex39, Pex5,
Pex6, Pex7, Pfkfb2, Pglyrp2, Pgm1, Pgrmc1, Phaf1, Phb2, Phf20l1, Phyh, Phyhd1, Pid1, Pigr, Pigt, Pik3ap1, Pja1, Pla2g12b, Plbd2, Plg, Plin3, Plk3, Plxna2, Plxnb1, Pm20d1, Pnpla7,
Pnpla8, Pnpo, Poldip2, Pole4, Polr2l, Pon3, Pou2af2, Ppa1, Ppip5k2, Ppm1a, Ppm1b, Ppp1r15b, Ppp1r3c, Ppp2r5e, Ppp6r3, Prdx1, Prdx4, Prdx5, Prep, Prkcsh, Prlr, Proc, Prodh, Prodh2, Proser2,
Prox1, Proz, Prrc1, Psd3, Pskh1, Psma1, Psma4, Psma6, Psmb1, Psmb2, Psmb4, Psmb5, Psmc1, Psmd13, Psmd2, Psmd8, Psmd9, Psme4, Ptdss1, Pten, Ptgr3, Ptp4a1, Ptpmt1, Ptprd, Pttg1ip,
Pxdc1, Pxmp2, Pygl, Qdpr, Qprt, Qsox1, Rab14, Rab18, Rab1b, Rab3gap1, Rab5if, Rack1, Rad23b, Rad54l2, Ranbp2, Rapgef4, Rarres2, Rbfox2, Rbm3, Rbm33, Rcbtb1, Rcl1, Rdh5, Reep6, Retreg2,
Retreg3, Rgn, Rgp1, Rgr, Rhbdd2, Rhbdf2, Rmdn2, Rmdn3, Rmnd5a, Rnase4, Rnf103, Rnf114, Rnf13, Rnf130, Zfp36, Rnf144b, Rnf149, Rnf169, Rnf217, Rnh1, Rora, Rorc, Rpl10, Rpl11, Rpl18,
Rpl18a, Rpl23, Rpl3, Rpl36al, Rpl4, Rpl7a, Rpl9, Rplp0, Rps18, Rps20, Rps27l, Rps6, Rps7, Rps9, Rpsa, Rrbp1, Rundc3a, Rxra, Rxylt1, Saa4, Sacm1l, Samm50, Sar1b, Saraf, Sardh,
Sds, Scamp1, Scap, Scarb1, Scarb2, Sco2, Scrn3, Scyl2, Sdc1, Sdc2, Sdc4, Sdr42e1, Sdr9c7, Sec14l2, Sec16a, Sec16b, Sec23a, Sec24a, Sec24c, Sec24d, Sec31a, Sec61a1, Sec63, Sel1l, Selenoi,
Selenoo, Selenop, Selenos, Selenot, Sema4g, Sephs2, Sepsecs, Serbp1, Serinc1, Serinc3, Serp1, Serpina10, Serpina12, Serpina6, Serpinc1, Serpind1, Serpinf1, Serpinf2, Serping1, Sf3b2, Sfmbt1, Sftpd, Sfxn2, Sh3d19, Shc1,
Shfl, Shld2, Shmt1, Shpk, Shroom1, Siae, Sidt2, Sigmar1, Sik3, Sil1, Sirt3, Slc12a9, Slc15a4, Slc16a1, Slc16a10, Slc17a2, Slc19a2, Slc1a2, Slc20a1, Slc20a2, Slc22a23, Slc25a13, Slc25a15, Slc25a23, Slc25a25,
Slc25a39, Slc25a44, Slc27a5, Slc29a1, Slc2a2, Slc2a8, Slc2a9, Slc30a10, Slc31a1, Slc33a2, Slc35d1, Slc35e1, Slc35f5, Slc37a4, Slc38a10, Slc38a3, Slc38a4, Slc38a7, Slc39a14, Slc40a1, Slc45a3, Slc66a2, Slc6a13, Slc6a9, Slc71a2,
Slc7a2, Slc8b1, SLCO1B3, Slco2a1, Smarcd2, Smim13, Smim7, Smlr1, Smoc1, Snd1, Sntb1, Snx33, Sod1, Sorbs3, Xdh, Sord, Spata2l, Spcs1, Spout1, Sppl2a, Spryd4, Sqor, Sqstm1, Sra1, Srm, Srp72,
Srpra, Srrm4, Ssr4, Ssu72, St3gal1, St3gal3, St3gal4, St3gal5, St6galnac6, St7l, Stap2, Stard10, Stat3, Stbd1, Stk4, Sult1a1, Sult1b1, Sun2, Suox, Surf4, Susd6, Sypl1, Sys1, Syvn1, Tacr1,
Tango2, Tapt1, Tars1, Tbc1d15, Tbc1d8, Tcf25, Tcp1, Tdo2, Tecr, Tedc2, Tef, Tex2, Tex264, Tfpi2, Tfr2, Timcc, Timm17b, Timm8a1, Tinagl1, Tlcd4, Tm2d2, Tm4sf4, Tm6sf2, Tm7sf2, Tm7sf3,
Tm9sf1, Tm9sf2, Tm9sf3, Tm9sf4, Tmbim1, Tmbim6, Tmed10, Tmed2, Tmed7, Tmem106b, Tmem120a, Tmem127, Tmem183a, Tmem19, Tmem205, Tmem208, Tmem214, Tmem219, Tmem220, Tmem243, Tmem248, Tmem256, Tmem37, Tmem38b, Tmem50a,
Tmem62, Tmem86b, Tmem87b, Tmem97, Tmprss6, Tmx1, Tmx4, Tnfrsf1a, Tob2, Tomm70a, Tor1aip2, Tpi1, Trabd, Trim24, Trip4, Trp53inp1, Trp53inp2, Trpc4ap, Tsc22d3, Tspan12, Tspan31, Tspan4, Tst, Ttc13, Ttc36,
Ttc38, Ttc39b, Ttc39c, Ttpa, Ttyh2, Tubg1, Tut7, Txlng, Txndc11, Txndc15, Txnl1, Txnrd1, Tymp, Tysnd1, U2af1, Uba1, Ube2d3, Ube3c, Ube4a, Ubqln1, Ubr2, Ubr3, Ubxn1, Ubxn4, Ufsp2,
Ugdh, Ugp2, Upb1, Uqcrq, Urad, Uroc1, Urod, Uso1, Usp9x, Vamp8, Vapa, Vcp, Vcpip1, Vkorc1, Vkorc1l1, Vmp1, Vps13b, Vps13c, Vtn, Wbp1l, Wdr26, Wdtc1, Wnt5b, Wrnip1, Xbp1,
Xiap, Yif1a, Yipf1, Yipf3, Yme1l1, Yy1, Zbtb16, Zbtb37, Zbtb7b, Zcchc24, Zdhhc6, Zdhhc9, Zfand2b, Zfp281, Zfp445, Zfp750, Zfpm1, Zfyve1, Zhx3, Zmpste24, Zpr1, Zyg11b, Zzef1

Down-regulated or lower (1027):
Acta1, Bcl2, Rgs5, Ptprb, Tcf24, Tsks, Myof, Rgs11, Ndufv3, Nox4, Ybx1, Adm2, Mapt, Necap2, Efcab5, Zfta, Actl7b, She, Cotl1, Fat2, Ptpn18, Esrrb, Kctd19, Rcn3, Gnas,
Arhgap10, Cst8, Slc25a36, Stat4, Clec12b, Ssbp2, Fut9, Hoxd10, Ldhb, Endod1, Dmtn, Phactr1, Samd9l, Pmfbp1, Adamtsl1, Cux1, Trdn, Hspb7, Odf1, Sncg, Tnp1, Acot13, Slc6a20b, Serpinh1, Gabbr1,
Cd74, Afap1l2, Adgra2, Arl2bp, Bmp6, Umod, Slc7a8, Med21, Rere, St14, Dpy19l2, Pdk3, Acy3, St6galnac2, Kmt5a, Camk1g, Dab2, Ndrg1, Glb1l2, Mnmip1, Atp8b3, Tbc1d1, Caskin2, Bcam, Ankrd13c,
Rtl6, Acss1, Dpep1, Rflna, Mcam, Crtap, Emx2, Cdh11, Hspa1a, Lama1, Efcab6, Gata2, Dysf, Tex15, Cxcl16, Allc, Comp, Eogt, Gnpda1, Clip2, Cryl1, Cby2, Optc, Mecom, Neurl1b,
Tdrd6, Tspan5, Gk5, Glod5, Capstert, Spz1, Rph3al, Pak1, Pkn1, Clip4, Duox1, Notch4, Spa17, Pgam2, Daam2, Cytip, Smim24, Trpv5, Selenom, Sfxn4, Trip10, St8sia1, Wtip, Gatm, Myo5a, Ndufa12,
Zdhhc1, Ttll3, Hoxd3, Creb3l1, Unc119b, Phyhipl, Esam, Pdzd2, Phactr2, Git1, Gtsf1, Ush1c, Rab3il1, Ehf, Cds1, Steap2, Klhl14, Adamts16, Nuak1, Tspan15, Pfdn5, Ddah1, Myo15b, Sh3tc2, Tmem178,
Tchhl1, Cdk16, Armcx2, Tm4sf1, S100a6, Nupr1, Zeb2, Rpl10l, Oaz2, Hoxc10, S100g, Gcnt1, Prm2, Mycbp2, Sim1, Mfap3l, Nbeal2, Sh3tc1, Upk2, Hdac2, Sirpa, Zmynd10, Pom121l2, Akt3, Sema3g,
Ak8, Tnfrsf21, Gng12, Oxct1, Src, Fhl1, Arrb1, Cys1, Fabp3, Mep1a, Ccdc81, Sparcl1, Clba1, Mcur1, Cycs, Plscr4, Mroh2b, Fmnl3, Lhx1, Osbpl6, Dynll1, Robo2, Lypd4, Atp6v1c2, Cnbd2,
Cspg4, Enpp6, Piwil1, Spag17, Crispld1, Prom2, Slc18a1, Mpv17l, Fancd2os, Tbc1d22b, Mogat1, Tbxa2r, Col27a1, Ndufa5, Pfn2, Cfl1, Fam171a1, Hoxc4, Oxsr1, Filip1l, Icam2, Tinag, Trabd2b, Slc7a9, Snx31,
Hoxd8, Lctl, Mok, Slc6a8, Slc4a9, Ehd4, Nbdy, Haghl, Tbc1d19, Prm1, Mast2, Prr35, Zfp503, Plekho1, Pmepa1, Cdk5rap2, Lsm3, Cep126, Cox6a2, Cldn16, Prss23, Acvrl1, Osbpl10, Itga3, Lrrc36,
Flna, Spmip3, Lrrc3b, Cd24a, Evl, Prr15l, Cd63, Ppp1r9b, Camk1, Calm3, Lrrc66, Bmp4, Cetn1, Nfyc, Pea15a, Tnp2, Cfap96, Cwh43, KIAA1614, Pdha1, Hoxc5, Ift122, Akap4, Dusp15, Fam117a,
Syt8, Tgm2, Sh3bp4, Acyp2, Epb41l1, Cndp1, Cdr2, Foxi1, Rab11fip5, Fut8, Prkcd, Ankrd13a, Pth1r, Ccn1, Myh6, Vwa1, 4833439L19Rik, Plvap, C1qtnf12, Garin3, Cyfip2, Mbd2, Macrod2, Hnf4g, Myl2,
Tax1bp3, Gata3, Itga8, Arpp19, Rab8b, Evc, Cimip1, Tekt2, MMP23B, Spata6, Slx4, Map3k15, Adra2c, Afap1l1, Osr2, Myo19, Nme5, Rasl11b, Wwtr1, Hoxb6, Upk3a, Spats2l, Gls, Osbpl5, Apobec2,
Tyw3, Akap12, Sfrp1, Tnfaip8, Prr5, Gys1, Tpm4, Cited2, Pet100, Plcz1, Trps1, Mgp, Sh2d4a, Pfdn1, Tmem238l, Ntn4, Rnf145, Folh1, Spata6l, Ninl, St8sia6, Rab11fip3, Cyp19a1, Map4k2, Spink1,
Lyzl6, Cystm1, Cers4, Cldn10, Vegfb, App, Il10rb, Pax5, Dok4, D630045J12Rik, Cd200, Clic5, Zfp579, Hdgfl3, Emid1, Ppm1h, Ccdc107, Nccrp1, Ccser2, Apoo, Spesp1, Ak1, Anxa1, Tagln, Capza3,
Ccser1, Bend5, Mtres1, Vdr, Aldoa, Pcolce, Syt7, Tmem65, Gsg1, Slc35b4, Rarg, Slc6a18, Tssk3, Mpp1, Adgrf5, Cndp2, Cdkn1c, Rab3ip, Rhpn1, Ggt1, Ddr2, Adgrg3, Hoxa2, Mapk15, Taf9b,
Kif23, Fgfr1, Adam15, Vil1, Prkch, Msn, Oxgr1, Depdc1b, Snn, Tgfb1i1, Gpx3, Stk39, Ezr, Ubqlnl, Ppp1r16b, Tuba1b, Adgrg4, Phldb1, Hk1, Rhcg, Cfap69, Kank4, Nes, Nkx3-1, Papolb,
Rnf183, Aard, Myh2, Snx1, Septin11, Slc35f3, Slc12a1, Erbb2, Nherf4, Pygb, Arhgap22, Sod3, Bex4, Pdss1, Plekhb2, Nxn, P2rx1, Anks6, Dctn5, Tbx2, Pfkp, Psat1, Slc25a19, Hey2, Arhgap27,
Spata20, Lrrc8b, Pou6f1, Cubn, Hoxc6, Ccnd1, Id4, Kif2b, Ttc12, Atp6v1g1, Irx1, Slc25a35, Spem2, Hoxa10, Dnase1, Gltp, Fxyd2, Lpl, Spon1, Glis2, Tsc22d4, Sdcbp, Smtnl2, Actl9, Kctd10,
Sptan1, Aqp1, Itga6, Tmem204, Dleu7, Niban1, Mapk8ip1, Csrp2, Tmem229a, S1pr3, Bcar1, Slc44a2, Kl, Rapsn, Hoxb9, Adgrl4, Lbh, Gmpr, Sms, Jcad, Irgc, Irag1, Slc22a6, Ift43, Hmgn3,
Bmp7, Tfec, Mustn1, Stag3, Eml1, Enkur, St3gal6, Clstn1, Sgms1, Esrrg, Mael, Ints6l, Myct1, Bcl6b, Slc22a2, Atp6v1b1, Anxa2, Cabs1, Strada, Arnt2, Slc52a3, Ca5b, Mb, Smo, Sox30,
Calb1, Phc1, Ybx2, Nphp1, Ywhaz, Krt5, Inpp5j, Ttc29, Lmcd1, Hmgb4, Chrne, Atp1a4, Fmnl1, Pacc1, Rcan2, Cryab, Trib2, Tnnt3, Rhov, DEFB116, Pdzk1ip1, Gpr160, Phgdh, Tanc1, Cachd1,
Tcaf1, Cuedc1, Speg, Ecscr, Atp6v0d2, Slc7a7, Kazn, Atp1b3, Tmsb4x, Tsc22d1, Dpep3, Dnajb8, Tmem247, Heyl, Myo9a, Fundc2, Tagln2, Gnb5, Isyna1, Sema6a, Slc43a2, Myl6, Tpm2, Tmem213, Ppic,
Dtx3, Slc22a8, Atp6v1b2, Actrt2, Zfp239, Gramd1b, Pbxip1, Igf1r, Ccdc13, Myl9, Mrps6, Rgs22, Pik3r3, Hmx2, Specc1, Rpl26, Ralb, Smim1, Abr, Afap1, Ier3, Meox1, Dao, Glb1, Slco3a1,
Ttll10, Spata31f3, Col23a1, Atxn7l2, Csrp1, Ptpn23, Grb10, Fam81a, Tln2, Arhgef38, Clic1, Kcnu1, Oxct2a, Aif1l, Cavin3, Sap30, Mep1b, Spmip5, Slc8a1, Fam163a, Cnn2, Dnaaf9, Tspan3, Akr1b1, Gabrr2,
Rhoq, Slc12a3, Lmo1, Pakap, Ctdspl, Zfp462, Gas2, Rhoc, Mrps21, Ace, Tek, Scoc, Col4a1, Ovol2, Insrr, Galk2, Shroom4, Spire1, Stx7, Tekt1, Zpbp, Nt5c1b, Rergl, Pcdhga4, Sap25,
Higd1b, Fbxo44, Hoxb8, Ddr1, Fank1, Agpat1, Slc5a11, Far1, Iqcf3, Hoxb5, Ccdc170, Pacrg, Cylc2, Chpt1, Itpkb, Akirin2, Golm2, Asb15, Pde6a, Pkd2, Gtf2a1l, Sh3bgrl3, Stard8, Mrtfa, Lrrk2,
Spint1, Aoah, Tulp3, Tmem52b, Rap1gap, Rasgrp3, Crocc, Pebp4, Hspa12a, Dusp7, Elk3, Spsb4, Efemp1, Nme8, Nck2, Zfp827, Pkm, Spef1, Cd34, Reep5, Krt7, Smcp, Wnk4, Msantd3, Mxra7,
Rps6ka6, Fscn3, Rpia, Slc9d1, Cyth3, Gprc5b, Zfp641, Lynx1, Ctnnal1, Slc28a1, Tmem174, Bex3, Tnfsf10, Ca2, Cdca7l, Bicdl1, Emx1, Egfl7, Smtn, Ap1s3, Epb41l3, Aspa, Nup210l, Fbln1, Rapgef5,
Erich2, Tpd52, Lamc1, Chst11, Misp3, Slc13a1, Thbd, Kcnj15, Gabre, Sfpq, Cckar, Bdh2, Zfp821, Ddx4, Rragd, Kcne1, Prmt2, Stx3, Igfbp7, Marcksl1, Ralgds, Parp8, Tnnc2, Eid2, Ldhc,
Zfp474, Pde1a, Ptger3, Fam151a, Abhd14a, Lrrc1, Dkkl1, B3gat2, Rap1gap2, KIAA2012, Sostdc1, Capg, Add3, Slc19a3, Slc16a9, Cyba, Lamb1, Ripor1, Tmco5a, Spem1, Lmo2, Pygm, Susd2, Jag1, Folr1,
Tex48, Hoxb2, Palm3, Ube2s, Podxl, Wls, Bicc1, Cep295nl, Vill, Dab1, Mycbpap, Plau, Agps, Gnb1, Glis1, Notch3, Adam32, Fads3, Ptprr, Ablim1, Papss1, Tpm1, Veph1, Syce1, Ppip5k1,
Snx6, Aebp1, Abcc5, Fam149a, Arhgap31, Sipa1l1, Pbx1, Spata21, Zfp185, Ubl4b, Lrrc32, Renbp, Cimip6, Fa2h, Mpzl1, Gng11, Ackr3, Sox18, Acot9, Arhgef17, Calml4, Glb1l, Dnaaf1, Napsa, Dync2li1,
Rgl1, Egf, CMTM2, Castor2, Uap1l1, Pax8, Prdm16, Pdzk1, Pecam1, Zbtb47, S100a11, Plagl1, Pvalb, Ckb, Ptpn14, Rab6b, Tln1, Jag2, Smco2, Mns1, Sptssb, Ctbp2, Csf1r, Slc34a3, Hoxa5,
Qrich2, Vldlr, Acta2, Tdrd3, Ahcyl2, Agtrap, Lrrc19, Irx2, Sema3b, Acsbg2, Pkia, Agap1, Rflnb, Efhd1, Dok5, Card10, Kifc3, Adgrl1, Bid, Nudt19, Fhit, Plxdc2, Ssbp4, Ptpn13, Ccdc185,
Iqgap1, Stxbp4, Fgf9, Tmed6, Nr2f2, Vav3, Npl, Coro1c, Nherf2, Garin4, Cd93, Sox17, Cdc42ep2, Spata16, Arhgap24, Stc2, Frzb, Scn4b, Dlec1, Slc26a1, Limch1, Wnk1, Kcnj16, Slc5a1, Akr1a1,
Syde1, Tprn, Cda, Tekt3, Spata4, Tbxas1, Drc4, Hecw2, Dock9, Asb9, Arhgef28, Pebp1, Slc25a4, Hoxd9, Guca2b, Gas6, Enah, Tcp11, Dip2a, Arhgef2, Vwa2, Bcat1, Hoxc9, Hexb, Whrn,
Tinagl1, Odf4, Kctd12, Pkp4, Rab34, Cers5, Fam217a, Tnni2, Ncoa7, Ampd3, Ica1, Ccer1, Eps8, Ccdc33, Syn3, Ucp2, Slc4a3, Cfap95, Tnfrsf25, H2ac25, Alox12, Piezo1, Septin8, C1qtnf3, Sec14l1,
Ift57, Sema5a, Cela1, Nid2, Armc3, Fermt1, Prkd1, Hoxb7, Polr3h, Mturn, Tmem106a, Hsf2bp, Lama5, Slitrk6, Maf, Hoxa7, Filip1, Calca, Ddah2, Ms4a14, Rgs2, Tfcp2l1, Ndufs8, Cgnl1, Ppp1r1a,
Atp11a, Prr30, Lgmn, Txndc2, Thra, Ssu2, Eeig2, Itga9, Antxrl, Rnf208, Dgkh, Osbpl3, Armh1, Pdgfb, Timp3, Kctd17, Ano6, Galntl5, Aktip, Fam117b, Gipc2, Shd, Arhgap18, Cacnb3, Tmem221,
Gal3st1, Plscr2, Tmem116, Slc5a9, Sycp3, Sec14l3, Gnai1, Htra1, Tanc2, Atp5if1, Col16a1, Nphs2, Idh3a, Wwc2, Prima1, Palm, Hhatl, Dmrtb1, Sestd1, Sptbn1, Chst7, Tfap2b, Pip5k1c, S1pr4, Dpp7,
Col4a2

Study: GSE210655
